# HNF1A OE HUMAN GSE3308 CREEDSID GENE 279 UP

Organism: Homo sapiens
Source: ChEA3 benchmark signatures
Content: genes that go up after a single transcription factor is knocked out, knocked down or overexpressed (GEO study)

Genes (253):
ACAT1 ACTG1 ADAM9 AMMECR1 ANP32E ANXA2 ANXA6 APP ARF1 ARL6IP1 ARPC5 ASCC1 ATF4 ATIC ATP5MG ATP5PD ATP5PF ATP5PO ATP6V0C BAG6 BANF1 BASP1 BOLA2 BRD2 BTF3
BYSL CAPNS1 CCT2 CCT8 CD164 CDC42 CDIPT CFAP20 CORO1C COX6C COX7A2 COX8A CS CYB5R3 CYBA DAP3 DCTN3 DDB1 DDOST DEK DHCR24 DLD DLST DNMT1 DSP
DYNLL1 EEF1B2 EIF2B3 EIF3CL EIF3D EIF5A EMC8 FTH1P5 GALNT2 GLA GMNN GNAS GNG10 GNG12 GSTO1 GTF2H3 H2AZ1 HEY1 HIGD2A HLA-C HLA-DRB5 HMGB2 HMGB3 HMGN2 HNRNPA1P10
HNRNPR HSD17B12 HSPA8 HSPD1 HUWE1 IMP4 IMPDH2 ISOC1 KIFC1 LAPTM4A LEMD3 LGALS3 LMNB1 LMNB2 LSM4 LYRM1 MAEA MATR3 MCM2 MEPCE METTL17 MGRN1 MIF MORF4 MORF4L1
MORF4L2 MRPL22 MRPL3 MRPL39 MRPS22 MYL12B NACA NACA4P NBPF10 NBPF15 NCAPD2 NCAPG2 NDFIP1 NDUFA1 NDUFA13 NDUFA2 NDUFAB1 NDUFB6 NDUFS6 NEFL NGRN NOL11 NOP53 NPM3 NSA2
NUCLEOLIN OAT OPHN1 PABPC4 PCBD1 PCLAF PCMT1 PCNP PEG10 PFDN2 PFDN5 PFN1 PGK1 PHB2 PHGDH PKD1P1 PLK1 PLS3 PMS2P5 POLDIP2 POLR2I POP4 PPA1 PPIA PPIF
PPP1CC PPP2R2A PRDX4 PRMT5 PRR11 PSAP PSENEN PSMB1 PSMB4 PSMD2 PSME3 PTPRO QARS RAB5C RARS1 RBBP4 RBM42 RBX1 REEP5 RNF167 RPIA RPL10A RPL11 RPL12 RPL13AP6
RPL14 RPL18 RPL18AP3 RPL19 RPL22 RPL23 RPL28 RPL31 RPL34 RPL35 RPL35A RPL36A RPL36AL RPL37A RPL5 RPL6 RPL7 RPL7A RPL8 RPL9 RPLP0 RPS14P3 RPS15 RPS15A RPS18
RPS21 RPS23 RPS26 RPS27 RTCB SCAF8 SDHA SEC13 SEC61G SEM1 SLIRP SNRNP25 SNRPB2 SNRPC SNRPD2 SNRPF SRP14 SSR2 SUCLG1 TAF15 TIPIN TKTL1 TMA7 TMBIM6 TMCO1
TMED2 TMED9 TMEM106C TMEM50A TMEM50B TMSB10 TMX2 TRMT112 TTK TUBA1C TUBB4B TUFM TUFT1 U2AF1 UBA1 UBA52 UFC1 UQCRB UQCRC1 UTP6 UXT VAMP3 VCL VDAC3 VPS52
XIST ZCCHC2 ZNF146
